Organism: Rattus norvegicus
Source: Enrichr library TG GATES 2020
Set type: genes differentially expressed in rat or human cells and tissues after a compound
Resource: https://toxico.nibiohn.go.jp/english/

Genes (2775):
Aaas, Aadac, Aadat, Aamdc, Aass, Aatf, Abat, Abca2, Abca8a, Abcb11, Abcc3, Abcc6, Abcc8, Abcd3, Abcf2, Abhd14b, Abhd15, Abhd4, Abi3, Abi3bp, Abitram, Abraxas1, Abtb3, Acaca, Acacb,
Acad10, Acad8, Acad9, Acads, Acadsb, Acat1, Acat2, Acbd3, Ackr3, Ackr4, Acly, Acot12, Acot13, Acot9, Acp1, Acsf2, Acsl1, Acsm3, Acss2, Acss3, Actg1, Actl6a, Actn1, Actr1a, Actr2,
Actr2-ps1, Actr5, Actr6, Actr8, Acvr1, Acy3, Acyp2, Adam10, Adam11, Adam15, Adam17, Adam6, Adam8, Adamts12, Adamts7, Adcy4, Adgrv1, Adh4, Adhfe1, Adi1, Adk, Adpgk, Adprm, Adprs, Adra1b,
Adra1d, Adrb2, Adsl, Adss1, Aebp1, Aebp2, Aen, Aff4, Afg1l, Afm, Afmid, Aftph, Agfg1, Agfg2, Agmat, Agmo, Agpat4, Agpat5, Agtpbp1, Agxt2, Ahcyl1, Aifm2, Aimp1, Aimp2, Ajuba,
Ak6, Akap7, Akap8, Akip1, Akirin1, Akr1b15, Akr1b7, Akr1c1, Akr1c3, Akr1c3l1, AKR7A5, Aktip, Aldh18a1, Aldh1a1, Aldh1a7, Aldh1l1, Aldh1l2, Aldh2, Aldh5a1, Aldh6a1, Aldh7a1, Aldoa, Alg1, Alkbh1, Alox5,
Als2cl, Alyref, Amacr, Amdhd2, Ammecr1l, Amn1, Ampd2, Amz2, Anapc16, Anapc2, Angel2, Angptl3, Ankh, Ankrd12, Ankrd13c, Ankrd13d, Ankrd27, Ankrd40, Ankrd46, Ano7, Ano9, Antxr2, Anxa1, Anxa11, Anxa2,
Anxa4, Anxa7, Dao, Aox1, Ap3m2, Ap3s1, Apaf1, Apcdd1, Aplnr, Apmap, Apoa2, Apol9a, Apon, App, Appbp2, Appl1, Appl2, Aprt, Aptx, Aqp7, Aqp8, Arb2a, Arf2, Arfip1, Por,
Arfrp1, Arhgap1, Arhgap11a, Arhgap17, Arhgap25, Arhgap26, Arhgap27, Arhgap30, Arhgap42, Arhgap6, Arhgap9, Arhgdia, Arhgef19, Arhgef26, Arhgef28, Arhgef37, Arid1b, Arid5a, Arih1, Arih2, Arl10, Arl14ep, Arl15, Arl4a, Arl8a,
Armc9, Armcx3, Arpc1b, Arpc2, Arpc3, Arpc5, Arpp19, Arsb, Arsg, Arsk, Arvcf, Asah1, Asb5, Ascl2, Asf1a, Asl, Asns, Aspdh, Aspg, Asph, Aspm, Asrgl1, Atf3, Atf5, Atf6,
Atf7ip, Atg16l2, Atosb, Atox1, Atp11c, Atp23, Atp2a2, Atp5if1, Atp6ap1, Atp6v0c, Atp6v1a, Atp6v1b2, Atp6v1d, Atp6v1f, Atp8b1, Atrn, Atrnl1, Atrx, Atxn7l1, Aurka, Avpi1, Avpr1a, B3galnt1, B4galt1, B4galt5,
B4galt6, Babam1, Babam2, Bacc1, Bambi, Baz1a, Bbc3, Bbox1, Bbs4, Bbs5, Bbs9, Bcap29, Bcas3, Bcdin3d, Bckdha, Bckdhb, Bcl10, BCL2A1A, Bcl2l1, Bcl7c, Bclaf3, Bdh1, Bdkrb2, Bex3, Bfar,
Bin2, Bkgd, Blcap, Bloc1s2, Bloc1s4, Bloc1s6, Bmf, Bmp8a, Bola2, Bop1, Borcs8, Bpgm, Bphl, Brd4, Brf2, Bri3, Brix1, Btaf1, Btbd10, Btbd3, Btbd9, Btd, Btg2, Btg3, Bub3,
Bud23, C17h5orf24, C18h18orf32, C18h18orf54, C19h19orf53, C19h1orf198, C1h10orf88, C1h11orf24, C1h19orf33, C1h19orf48, C1qtnf1, C3ar1, C5ar1, C5h1orf210, C5h1orf50, C5l1, C8b, C9h6orf141, C9orf72, Ca14, Ca2, Ca3, Ca5a, Cables1, Cacna1d,
Cacna1g, Cadm1, Cadps2, Calhm2, Camk2d, Camlg, Camsap2, Camta1, Cap1, Capg, Capn2, Capn5, Caprin1, Capza1, Card19, Cask, Casp1, Casp12, Casp3, Casp7, Casp8, Casp8ap2, Cast, Catsperz, Cav2,
Cblc, CBM2, Cc2d1a, Cc2d1b, Cc2d2a, Ccar1, Ccdc120, Ccdc125, Ccdc137, Ccdc167, Ccdc25, Ccdc3, Ccdc34, Ccdc66, Ccdc68, Ccdc86, Ccdc93, Ccdc97, Ccdc9b, Ccer2, Ccl26, Ccl3, Ccl4, Ccna2, Ccnb1,
Ccnb2, Ccnc, Ccnd1, Ccng1, Ccno, Ccnyl1, Ccp110, Ccr1, Ccrl2, Cct2, Cct3, Cct4, Cct5, Cct6a, Cct7, Cct8, Cd276, Cd2bp2, Cd320, Cd38, Cd44, Cd48, Cd63, Cd83, Cd86,
Cd99l2, Cdadc1, Cdc23, Cdc27, Cdc42se1, Cdc50b, Cdh2, Cdip1, Cdk10, Cdk11b, Cdk12, Cdk5rap2, Cdk7, Cdkal1, Cdkl2, Cdkn1a, Cdkn1c, Cdkn3, Cdo1, Cdpf1, Cdr2, Cdyl, Ceacam1, Cebpd, Cebpz,
Cela1, Cemip, Cenpm, Cep120, Cep152, Cep164, Cep170b, Cep57l1, Cep76, Cep78, Cers6, Ces1c, Ces1d, Ces1e, Cetn2, Cfhr4, CGCT, Cgnl1, Cgref1, Cgrrf1, Ch25h, Chchd10, Chchd6, Chd1l, Chdh,
Cherp, Chmp1a, Chmp2a, Chmp3, Chmp5, Chn2, Chordc1, Chpt1, Chrd, Chsy1, Ciao2b, Cib1, Cib2, Cinp, Cisd2, Cited4, Ckap4, Cklf, Cks1b, Clcc1, Clcn5, Clcn6, Clcn7, Cldn10, Cldn3,
Cldnd1, Clec12a, Clec7a, Clic1, Clic5, Clip2, Cln3, Clock, Clu, Clybl, Cmpk2, Cmss1, Cmtr1, Cnih4, Cnksr3, Cnnm4, Cnot11, Cnpl, Cnpy4, Coa5, Coasy, Cobl, Cobll1, Cog1, Cog5,
Cog6, Coil, Col12a1, Col18a1, Col4a5, Commd1, Commd2, Commd3, Comtd1, Copz2, Coq10a, Coq8a, Coro1a, Cox7a1, Coxfa4l3, Cpap, Cped1, Cpne2, Cpox, Cpq, Cpsf2, Cpsf6, Cpt1c, Cr1l, Crat,
Creb3, Crem, Crip1, Crlf3, Crppa, Cryab, Crybg2, Csad, Csf1, Csgalnact2, Csnk1a1, Csnk2b, Csrp2, Cst7, Cstb, Cstf3, Ctc1, Ctdsp2, Ctdspl, Ctdspl2, Ctps1, Ctr9, Ctsc, Ctsd, Ctsl,
Ctsz, Cttn, Cttnbp2nl, Cul5, Cutal, Cux1, Cwc22, Cxadr, Cxcl10, Cxcl11, Cxcl12, Cxcl14, Cxcl9, Cyb561, Cyb561a3, Cyb5b, Cyba, Cybb, Cygb, Cyp1a2, Cyp20a1, Cyp26a1, Cyp26b1, Cyp2a2, Cyp2c13,
Cyp2c23, Cyp2d3, Cyp2d4, Cyp2f4, Cyp2j3, Cyp2j4, Cyp2t1, Cyp39a1, Cyp3a18, Cyp4f17, Cyp4f4, Cyp4f6, Cyp51, Cyp7a1, Cyria, Cystm1, Dab1, Dapk1, Daxx, Dbnl, Dbp, Dbr1, Dcaf11, Dcaf15, Dcaf4,
Dcbld2, Dck, Dclre1b, Dcn, Dcp1b, Dctn4, Dctn5, Dctpp1, Dcun1d4, Dcxr, Ddb2, Ddc, Ddi2, Ddias, Ddit3, Ddit4, Ddx18, Ddx20, Ddx21, Ddx27, Ddx39a, Ddx39b, Ddx5, Ddx52, Ddx54,
Ddx59, Dedd2, Dennd1a, Dennd2c, Dennd2d, Depdc5, Deptor, Dgka, Dgkd, Dglucy, Dhcr7, Dhrs7, Dhrs7b, Dhtkd1, Dhx30, Dio1, Dip2c, Dipk1a, Dis3l2, Dlgap1, Dlgap4, Dmgdh, Dnai1, Dnaja4, Dnajb1,
Dnajb2, Dnajb5, Dnajc2, Dnajc5, Dnajc8, Dnase2, Dnlz, Dnm1l, Dock9, Donson, Dot1l, Dpcd, Dpf2, Dph3, Dpp4, Dpp6, Dpp7, Dpp8, Dpy19l3, Dpy30, Dpyd, Dpys, Dram1, Drgx, Dstl1,
Dtd1, Duoxa1, Dus1l, Dusp1, Dusp22, Dut, Dym, Dync1h1, Dync2h1, DYNLT1A, Dynlt2b, Dynlt3, Dyrk3, E2f5, Eaf1, Ebna1bp2, Echdc1, Echdc2, Echdc3, Eci1, Ecpas, Edc4, Ednra, Ednrb, Eed,
Eef1akmt1, Eef1akmt2, Eef1b2, Eef1e1, Eef2k, Eefsec, Efcab7, Efna5, Egln3, Egr2, Ehd3, Ehd4, Ehhadh, Ei24, Eif1ax, Eif2ak2, Eif2b2, Eif2b3, Eif2d, Eif2s1, Eif2s2, Eif3b, Eif3f, Eif3g, EIF3J1,
Eif3k, Eif3m, Eif4e3, Elapor1, Elmo2, Elmo3, Eloa, Elovl1, Elovl5, Elovl6, Elp4, Elp6, Emg1, Emilin2, Eml2, Eml4, Emp3, Enc1, Enox2, Enpp2, Enpp3, Enpp4, Entpd5, Eola1, Epas1,
Epb41l1, Epb41l3, Epcam, Epha10, Epha2, Epha3, Ephx1, Epm2aip1, Epn2, Eppk1, Eprs1, Eps15, Eps8l2, Erc1, Erg28, Ergic1, Eri1, Eri2, Erlin1, Ermard, Ero1b, Erp44, Esf1, Esm1, Espl1,
Esrra, Esrrg, Ess2, Ethe1, Ets2, Eva1c, Evc, Evi2a, Evi5, Exo5, Exog, Exosc1, Exosc4, Exosc5, Exosc8, Exosc9, Extl1, Extl2, Extl3, Ezh1, Ezr, F12, Faap20, Fabp12, Fabp2,
Fabp4, Fabp5, Fabp7, Fadd, Fads1, Fads2, Fads3, Faf1, Fah, Fam110a, Fam110b, Fam117b, Fam13a, Fam149a, Fam184a, Fam204a, Fam216a, Fam3c, Fam43a, Fam89a, Fam98a, Fam98b-ps1, Fancc, Fars2, Fasn,
Fat1, Fbln5, Fbxl17l1, Fbxo25, Fbxo30, Fbxo5, Fbxw9, Fcf1, Fchsd2, Fcnb, Fdft1, Fem1b, Fem1c, Fermt2, Fermt3, Fgfr1op2, Fgfrl1, Fggy, Fhip1b, Fhit, Fhl2, Fig4, Filip1l, Fip1l1, Fkbp2,
Flii, Flna, Flot1, Flvcr2, Fmo1, Fmo3, Fmo4, Fmo5, Fnip2, Fnta, Focad, Fosl1, Fosl2, Foxh1, Fpgt, Fra10ac1, Frat2, Frmd8, Fto, Ftsj3, Fubp1, Fxr1, Fxyd1, Fxyd5, Fyn,
Fzd1, G2, Gabarapl1, Gadd45a, Galnt11, Gamt, Ganc, Gar1, Gars1, Gart, Gas2l1, Gas5, Gas6, Gask1b, Gata6, Gbe1, Gbp2, Gcdh, Gcfc2, Gcgr, Gckr, Gclm, Gcnt2, Gdf15, Gemin7,
Gfpt2, Gfra3, Gfus, Gga2, Ggcx, Ghrl, Gid4, Gin1, Gjd3, Glb1l, Gle1, Glo1, Glod4, Glrx3, Gls2, Glt8d1, Glyat, Glyatl2, Glyctk, GM14744, GM20498, Gm2a, GM50478, GM7935, Gmfb,
Gmfg, Gmip, Gmnn, Gnai2, Gnai3, Gnb1, Gngt2, Gnl2, Gnmt, Gnpda1, Gnptab, Golga2, Golga7, Golt1b, Gorab, Gosr1, Got1, Gpat4, Gpatch11, Gphn, Gpld1, Gpm6a, Gpn2, Gpnmb, Gpr107,
Gpr146, Gpr155, Gpr19, Gprasp2, Gpt2, Gpx2, Gramd2b, Grb7, Greb1l, Grem2, Grhl1, Grhl3, Gria3, Grina, Gripap1, Grm8, Gse1, Gsn, Gss, Gsta3, Gsta4, Gstm3, Gstm7, Gstp3, Gstt1,
Gstz1, Gtf2a1, Gtf2f1, Gtf2h1, Gtf2h2, Gtf3c3, Gtse1, Gucd1, Gucy1b2, Gucy2c, Guk1, Gulo, Gys2, H2AW, H2bc21, H6pd, Hace1, Hacl1, Hao2, Hapln3, Harbi1, Hars1, Haus6, Hcfc2, Hck,
Hdac1, Hdac11, Hdgfl3, Heatr1, Heatr4, Heatr5a, Heatr5b, Heca, Hectd1, Hectd2, Herc6, Herpud1, Hes1, Hexim1, Hey1, Hfe, Hgd, Hgfac, Hgs, Hibadh, Higd2a, Hip1, Hivep1, Hmcn1, Hmgxb4,
Hmmr, Hmox1, Hnrnpa1, Hnrnpa3, Hnrnpu, Hnrnpul1, Hoga1, Homer1, Hook1, Hpf1, Hps4, Hpse, Hrk, Hsd11b1, Hsd11b2, Hsd17b10, Hsd17b12, Hsd17b2, Hsd17b4, Hsd17b7, Hsdl2, Hsf1, Hsf4, Hsp90ab1, Hspa1a,
Hspb1, Hspb8, Hspbap1, Hspbp1, Hspe1, Hsph1, Htatip2, Htra1, Hyal2, Hyal3, Hycc2, Hyi, Hykk, Hyou1, Icam1, Icam2, Ice1, Id1, Id2, Id3, Ide, Idh2, Ids, Ier5, IFI211,
Ifi27l2a, Ifi30, Ifi44, Ifi44l, Ifih1, Ifitm1, Ifitm2, Ifitm3, Ift52, Ift54, Ift57, Igf2bp3, Igf2r, Igfals, Igfbp3, Igfbp4, Ighmbp2, Igsf6, Igsf8, Ikbip, Il10ra, Il10rb, Il18bp, Il1rap, Il33,
Il36b, Ilf2, Ilf3, Ilkap, Immp2l, Impa2, Impact, Impdh2, INF2Q, Inhbc, Inhbe, Inip, Inka2, Inmt, Ino80c, Inpp5d, Inpp5e, Insig1, Ints14, Ints2, Ints4, Ipo11, Ipo4, Ipo5, Iqcc,
Iqgap1, Iqgap2, Irak2, Irf1, Irf7, Irs2, Irx1, Isg15, Isg20, Islr, Isoc2a, Isy1, Itga6, Itga7, Itgav, Itgax, Itgb1, Itgb1bp1, Itgb4, Itgb5, Itih1, Itm2c, Itpa, Itpk1, Itpka,
Itpkc, Itpr1, Itpr2, Ivd, Iws1, Jam2, Jam3, Jkamp, Jmjd6, Josd2, Jpt1, Jrk, Jun, Junb, Jund, Kars1, Kat2b, Katna1, Elk3, Kcnj15, Kcnj8, Kctd11, Kctd20, Kdm2b, Kdsr,
Khdc4, Khdrbs1, Khk, Khnyn, Kiaa0040, Kiaa1191, Kif16b, Kif18b, Kif20a, Kif22, Kif26b, Kif3a, Kif5b, Kifc2, Kin, Kitlg, Klc1, Klf12, Klf13, Klf15, Klf2, Klf4, Klf6, Klhdc7a, Klhl20,
Klhl24, Klkb1, Klrg1, Kmo, Kpna1, Kpna6, Kras, Krt18, Krt87, Kyat1, Kyat3, Kynu, L3hypdh, Lama2, Lama5, Lancl2, Laptm4a, Laptm4b, Laptm5, Large1, Lasp1, Lclat1, Lcp1, Ldaf1, Ldlr,
Ldlrad4, Lect2, Leo1, Lepr, Letm1, Lgals3, Lgals3bp, Lgmn, Lgsn, Lhpp, Lig4, LILRB4A, Lima1, Limch1, Limk2, Lims2, Lin37, Lin7a, Lin7c, Lipc, Litaf, Lmna, Lmo7, LOC100909491, LOC100909739,
LOC100909782, LOC100910545, LOC100910558, LOC100911033, LOC100911038, LOC100911553, LOC100911806, LOC100912002, LOC100912031, LOC100912041, LOC100912202, LOC100912602, LOC100912606, LOC102546432, LOC102546572, LOC102546766, LOC102547242, LOC102549726, LOC102550606, LOC102551211, LOC102551360, LOC102552343, LOC102552369, LOC102553701, LOC102553883,
LOC102553917, LOC102554026, LOC102554630, LOC102557498, LOC290071, LOC500013, LOC501038, Lpgat1, Lpl, Lpxn, Lrat, Lrba, Lrig3, Lrp1, Lrp2, Lrp3, Lrrc28, Lrrc51, Lrrfip1, Lrtm2, Lsg1, Lsm4, Lsp1, Lss, Lta4h,
Ltbp3, Ltk, Lto1, Ltv1, Luc7l1, Luzp1, Ly6i, Ly96, Lyar, Lypd8l1, Lyrm1, Lyrm2, Lysmd2, Lysmd3, Lyst, Lyz2, Mab21l2, Macrod1, Mad1l1, Mad2l1, Maff, Mafk, Magee1, Magi3, Magohb,
Mak16, Mal2, Man1a1, Man2b1, Manea, Maob, Map1lc3a, Map2k5, Map2k6, Map3k20, Map3k4, Map3k6, Map3k9, Map4k4, Mapk14, Mapk8ip1, Mapre1, Mark2, Masp2, Mat1a, Mat2a, Mat2b, Matr3, Mbd1, Mbd6,
Mbl1, Mbnl2, Mccc2, Mcf2l, Mcl1, Mcm10, Mcm3ap, Mcts2, Mcub, Mdfic, Mdh1, Mdm2, Mdm4, Me1, Me2, Me3, Med10, Med17, Med6, Med7, Med9, Mef2c, Meis1, Meox2, Mettl15,
Mettl2a, Mettl3, METTL7A1, Mex3c, Mfge8, Mfsd1, Mfsd12, Mfsd2a, Mfsd4b3, Mfsd6, Mgam, Mgat4b, Mgll, Mgmt, Mgp, Mgst3, Mia3, Micall1, Micall2, Midn, Mif, Mims1, Mims2, Mipol1, Mix23,
Mkrn1, Mkrn2, Mlec, Mllt1, Mllt3, Mlxipl, Mmadhc, Mme, Mmp12, Mmp14, Mmp19, Mmp2, Mms22l, Mmut, Mnd1, Mob1b, Mob3a, MOBQ4, Mok, Morc3, Mospd3, Mpg, Mphosph10, Mphosph6, Mpi,
Mplkip, Mpv17l2, Mreg, Mro, Mrpl24, Mrpl47, Mrpl49, Mrpl51, Mrpl53, Mrpl55, Mrpl57, Mrps17, Mrps18b, Mrps30, Mrto4, Ms4a6a, Msn, Msra, Msrb3, Mst1, Mt2, Mt4, Mtap, Mtch2, Mterf3,
Mthfd1, Mthfr, Mthfsd, Mtif2, Mtmr11, Mtmr7, Mtpn, Muc5ac, Mup4l1, Mvp, Mxi1, Mybl1, Mybl2, Mycbp, Dtnb, Myl12a, Myl12b, Myo1d, Myo1f, Myo1g, Myo7b, Myrf, Mzt2, N4bp1, N4bp2,
N4bp2l1, N4bp2l2, Naa15, Naa16, Naa20, Naa30, Nab2, Nabp1, Nacc2, Nadk2, Nagk, Nap1l1, Nap1l5, Narf, Nat8, Nat8f4, NAT8F6, Nat9, Ncbp3, Ncdn, Ncoa1, Ncoa3, Ncoa7, Nde1, Ndrg2,
Ndrg3, Ndst1, Ndufaf1, Necap2, Nectin2, Nectin3, Nedd9, Negr1, Nek4, Nek6, Nek9, Nenf, Neurl3, Nfam1, Nfatc1, Nfatc2, Nfe2l2, Nfia, Nfib, Nfkb2, Nfya, Cbfb, Ngdn, Nhej1, Nhlrc2,
Nid2-ps16, Nif3l1, Nifk, Ninj1, Nipal2, Nipsnap1, Nit1, Nkiras1, Nkiras2, Nmd3, Nme1, Nme4, Nmi, Nmral1, Nmrk1, Nmt1, Nnmt, Nnt, Nob1, Noc2l, Nol7, Nol9, Nolc1, Nop16, Nop53,
Nop56, Nop58, Nopchap1, Notch1, Nox4, Npat, Slc66a2, Npc2, Npdc1, Nphp1, Nploc4, Nqo2, Nr1d2, Nr3c1, Nr3c2, Nr5a2, Nras, Nrcam, Nrep, Nrf1, Nrg1, Nrg4, Nrros, Nsa2, Nsd1,
Nsdhl, Nsf, Nsmce1, Nsmce4a, Nsrp1, Nsun5, Nt5c3b, Nt5e, Nthl1, Ntpcr, Nubpl, Nucb2, Nudcd2, NUDT10, Nudt4, Nudt5, Nufip1, Nufip2, Nup153, Nup205, Nup210, Nup43, Nup54, Nup58, Nup88,
Nup93, Nupr1, Nutf2, Nvl, Nxf1, Nxpe2, Nxt2, Oaf, Obp3, Odf2, Odf2l, Oga, Ogfr, Olr59, Onecut2, Ophn1, Oplah, Orc3, Orc4, Omd, Ormdl3, Os9, Osbpl11, Osbpl2, Osgin2,
Otc, Otub2, Otud1, Otud4, Otud6b, Oxr1, P4ha1, Pabpc1l2a, Pafah1b1, Pafah1b2, Pagr1, Pah, Pak1ip1, Pak2, Pald1, Palmd, Pals1, Pals2, Pam16, Pank1, Pank3, Papola, Papss2, Paqr9, Pard3,
Pard6b, Parp12, Parp14, Parva, Pask, Patj, Paxbp1, Pbdc1, Pcca, Pcdha12, Pcmt1, Pcnp, Pcsk6, Pcsk7, Pcsk9, Pcyox1, Pdcd2, Pdcl3, Pde3b, Pdgfa, Pdia4, Pdk1, Pdk2, Pdlim7, Pdp1,
Pdp2, Pdrg1, Pdss2, Pdzd11, Pdzrn3, Pea15, Peli2, Pelo, Pemt, Perp, Pex14, Pex19, Pex39, Pfdn4, Pfkfb1, Pfkp, Pfn1, Pgam5, PGAME1, Pgap1, Pgap2, Pgf, Pglyrp1, Pgm1, Pgpep1,
Pgrmc2, Pgs1, Phf20, Phf23, Phgdh, Phkb, Phlda2, Phlda3, Phtf1, Phtf2, Pi4k2b, Pias3, Pigx, Pik3c2g, Pin1, Pink1, Pinlyp, Pip4k2c, Pip4p2, Pithd1, Pitpnm1, Pkib, Pklr, Pkn1, Pkp3,
Pkp4, Pla1a, Pla2g12a, Pla2g2d, Pla2g4b, Plaat3, Plaat5, Plau, Plaur, Plbd1, Plcb1, Plcd3, Plcd4, Plce1, Plekha1, Plekha5, Plekha6, Plekhb1, Plekhb2, Plekhf1, Plekhg2, Plekhh1, Plekhj1, Plekhm2, Plgrkt,
Plin2, Plin3, Plk2, Plk5, Pln, Plod2, Plpp1, Plpp2, Plpp3, Plpp7, Pls1, Plscr1, Plxna1, Plxnb1, Pm20d2, Pmepa1, Pmfbp1, Pmm1, Pmm2, Pmp22, Pmpcb, Pmvk, Pnkp, Pnn, Pno1,
Pnpla3, Pnrc2, Pofut4, Poglut1, Pola1, Polb, Polg2, Polh, Polr1e, Polr1f, Polr2b, Polr2d, Polr2m, Polr3c, Pomp, Pon3, Pop7, Pou6f1, Ppa2, Pparg, Ppargc1b, Ppia, Ppic, Ppid, Ppif,
Ppih, Ppil3, Ppl, Ppm1d, Ppm1h, Ppm1k, Ppm1l, Ppp1ca, Ppp1r11, Ppp1r12a, Ppp1r15a, Ppp1r15b, Ppp1r2, Ppp1r36, Ppp1r3b, Ppp1r7, Ppp1r8, Ppp1r9b, Ppp2ca, Ppp2cb, Ppp2r1b, Ppp2r2d, Ppp2r3a, Ppp2r3c, Ppp2r5e,
Ppp4r1, Ppp6c, Pprc1, Praf2, Prc1, Prcd, Prdm4, Prelid2, Prickle2, Prkaa1, Prkaa2, Prkag1, Prkar1a, Prkca, Prkcd, Prkce, Prkch, Prkci, Prkd2, Prkdc, Prmt2, Prmt2ip, Prmt5, Prmt7, Prnp,
Procr, Prodh1, Pros1, Proser2, Prpf3, Prpf38a, Prpf38b, Prpf40a, Prpf4b, Prpsap2, Prr14l, Prrc2b, PRSS43, Prune1, Psd3, Psen1, Psma1, Psma2, Psma4, Psma5, Psma6, Psma7, Psmb10, Psmb3, Psmb4,
Psmb5, Psmb8, Psmb9, Psmc1, Psmc2, Psmc4, Psmc5, Psmc6, Psmd12, Psmd13, Psmd2, Psmd4, Psmd6, PSME2B, Psmg3, Psmg4, Pspc1, Psrc1, Tep1, Pter, Ptger3, Ptges2, Ptgr1, Ptgr2, Ptms,
Ptpa, Ptpn1, Ptpn4, Ptpn6, Ptpn7, Ptprc, Ptprd, Ptprk, Ptprn, Ptpro, Ptprs, Ptrh1, Ptrh2, Ptrhd1, Pus7l, Pvr, Pxdc1, Pxdn, Pxmp2, Pygl, Qprt, Qrsl1, Qsox1, Qtman, R3hdm2,
Rab11fip4, Rab13, Rab21, Rab24, Rab32, Rab40b, Rab40c, Rab6a, Rabl2, Rac1, Rad17, Rad23a, Rad51b, Rad52, Rae1, Rala, Ralb, Ralbp1, Ramac, Ranbp17, Ranbp6, Rap1b, Rap2b, Rap2c, Rapgef4,
Raph1, Rarb, Rars1, Rassf1, Rassf4, Rassf5, Rassf8, Rbbp8, Rbck1, Rbl1, Rbl2, Rbm27, Rbm34, Rbm38, Rbm43, Rbm48, Rbm8a, Rbms2, Rbp2, Rbp7, Rbx1, Rc3h2, Rcan2, Rcbtb1, Rcbtb2,
Rce1, Rchy1, Rcn1, Rcor1, Rcor3, Recql5, Reep1, Reep4, Reep5, Rem2, Reps1, Reps2, Resf1, Rev1, Rexo2, Rfc3, Rfc4, Rfx5, Rfx7, RGD1562890, RGD1564480, Rgs2, Rgs4, Rgs5, Rhbdf1,
Rhbdf2, Rhbdl3, Rhob, Rhobtb3, Rhoc, Ribc1, Rif1, Riok2, Riok3, Ripk2, Ripk3, Ripk4, Ripply1, Rita1, Rmc1, Rmdn2, Rmi1, Rnase1l2, Rnase4, RNASET2A, Rnd1, Rnd2, Rnf113a2, Rnf114, Rnf138,
Rnf169, Rnf170, Rnf20, Rnf215, Rnf25, Rnf39, Rnf4, Rnf41, Rnh1, Rnmt, Rnps1, Ro60, Rpl11, Rpl13a, Rpl14, Rpl18, Rpl18a, Rpl19, Rpl23, Rpl23a, Rpl34, Rpl4, Rpl6, Rplp0, Rpp21,
Rpp30, Rpp40, Rprd1a, Rprd1b, Rprm, Rps13, Rps15a, Rps24, Rps27l, RPS4L, Rps5, Rps6ka3, Rps6ka5, Rps8, Rptor, Rragc, Rrp12, Rrp7a, Rrp8, Rsad2, Rsrc1, RT1-Ba, RT1-CE5, Rtca, Rtn1,
Rtn4, Rtn4rl1, Rusf1, Ruvbl2, Rwdd2a, Rxra, Rxrg, Rxylt1, Rybp, S100a10, S100a11, S100a13, S100a14, S100a16, S100a4, S100a6, Sac3d1, Sack1h, Sacs, Samd4b, Samd8, Samd9l2, Sars1, Sav1, Sbf1,
Sbf2, Sbno1, Sbno2, Sbspon, Sc5d, Scamp5, Scaper, Scarb2, Scarf1, Scd, Scfd2, Scly, Scmh1, Scn1b, Scnm1, SCPRO2, Scrib, Sdad1, Sdc1, Sdc2, Sdcbp, Sdr42e1, Sds, Sec11c, Sec14l2,
Sec61a2, Sec63, Sel1l, Selenbp1, Selenow, Sema4a, Sema4g, Senp2, Senp3, Sephs2, Sepsecs, Serpina4, Serpina6, Serpinb9, Serpinf1, Sertad1, Sesn1, Sesn2, Sesn3, Setd4, Sez6, Sf3b5, Sfmbt2, Sfpq, Sfxn4,
Sfxn5, Sgca, Sgcb, Sgf29, Sgpl1, Sgsm2, Sgta, Sh2b1, Sh2d4a, Sh3bgrl2, Sh3gl1, Sh3gl3, Sh3yl1, Shank2, Shc1, Shf, Shisa3, Shmt2, Shpk, Siah1, Sike1, Sil1, Siral1, Siral2, Skap2,
Skil, Slain2, Slc10a1, Slc10a2, Slc10a3, Slc10a7, Slc11a2, Slc12a4, Slc12a5, Slc12a7, Slc13a2, Slc13a3, Slc13a4, Slc15a3, Slc16a1, Slc16a10, Slc16a6, Slc17a2, Slc17a4, Slc1a2, Slc1a3, Slc1a5, Slc20a1, Slc22a17, Slc22a23,
Slc22a25, Slc22a30, Slc22a4, Slc22a7, Slc22a8, Slc23a2, Slc25a10, Slc25a13, Slc25a17, Slc25a21, Slc25a23, Slc25a24, Slc25a25, Slc25a28, Slc25a29, Slc25a3, Slc25a32, Slc25a45, Slc25a48, Slc26a1, Slc27a3, Slc27a5, Slc28a2, Slc29a3, Slc2a5,
Slc30a3, Slc31a2, Slc35e3, Slc37a4, Slc38a6, Slc39a10, Slc39a11, Slc39a6, Slc39a8, Slc3a2, Slc41a2, Slc43a1, Slc44a4, Slc46a1, Slc46a3, Slc48a1, Slc4a11, Slc4a4, Slc50a1, Slc5a6, Slc60a2a, Slc66a3, Slc6a12, Slc6a13, Slc6a4,
Slc6a6, Slc6a8, Slc6a9, Slc9a9, Slco1a1, Slco1a4, Slco1a6, Slco1b2, Slco2a1, Slco2b1, Slirp, Slk, Sltm, Slu7, Smad1, Smad5, Smad7, Smarca2, Smarca4, Smarca5, Smarcd2, Smarcd3, Smarce1, Smc5, Smg5,
Smim1, Smim14, Smim15, Smim29, Smlr1, Smn1, Smoc1, Smpd3, Smpdl3b, Smyd3, Snap23, Snap29, Snapc1, Snapc2, Snapc3, Sncg, Snd1, Snrnp48, Snrpa, Snrpa1, Snrpf, Snx10, Snx16, Snx18, Snx19,
Snx2, Snx24, Snx6, Snx7, Socs5, Sorbs3, Sorl1, Sowaha, Sowahc, Sox6, Spag9, Spata13, Spcs1, Specc1, Sphk2, Spin4, Spink1, Spring1, Spryd3, Spryd4, Spsb1, Sptan1, Sptbn1, Sptbn2, Sptlc2,
Sptssa, Sptssb, Srd5a3, Srek1, Srfbp1, Srgap2, Sri, Srp14, Srpk1, Srrd, Srsf10, Srsf11, Srsf6, Srxn1, Ss18, Ssb, Ssc4d, Ssu72, St13, St14, St3gal1, St3gal4, St6galnac2, St6galnac3, St6galnac6,
St8sia3, Stac3, Stambpl1, Stard13, Stard4, Stat3, Stat5b, Stau2, Stbd1, Steap2, Steap4, Stim2, Stip1, Stk11ip, Stk17b, Stk24, Stk25, Stk4, Stom, Strip1, Strn4, Stx3, Stx6, Stx8, Stxbp3,
Stxbp6, Sub1, Suclg2, Sugct, Sugt1, Sulf2, Sult1c2a, Sult1c3, Sult1e1, Sult2b1, Sumf2, Sun1, SUPT16, SUPT3, Supt5-rs1, Sv2b, Svop, Swt1, Syf2, Syncrip, Syne2, Syngr1, Synj1, Synm, Synpo,
Synrg, Syt4, Tab3, Tacc2, Taf1, Taf1c, Taf1d, Taf5, Taf6, Tagln2, Tango2, Tango6, Taok1, Tap1, Tap2, Tapbp, Tardbp, Tasor2, Tax1bp1, Tax1bp3, Tbc1d14, Tbc1d2, Tbcd, Tbcel, Tbk1,
Tbx3, Tc2n, Tceal9, Tcf20, Tcirg1, TCPM1, Tdg, Tdrkh, Tec, Tef, Tex10, Tex2, Tfdp2, Tfpi2, Tfpt, Tgfb1, Tgfbr1, Tgif1, Tgm1, Tgs1, Thbd, Them4, Thnsl1, Thoc1, Thoc2,
Thoc6, Thoc7, Thop1, Thrb, Thrsp, Thumpd3, Thyn1, Tifab, Timm17a, Timp1, Tirap, Tjp2, Tjp3, Tkfc, Tlcd3a, Tle1, Tle2, Tle4, Tln2, Tm9sf3, Tma16, Tmbim6, Tmbim7, Tmem106a, Tmem106b,
Tmem120a, Tmem127, Tmem135, Tmem143, Tmem163, Tmem17, TMEM181A, Tmem185b, Tmem222, Tmem234, Tmem237, Tmem239, Tmem245, Tmem248, Tmem250, Tmem252, Tmem255b, Tmem260, Tmem33, Tmem41a, Tmem43, Tmem47, Tmem50b, Tmem68, Tmem86a,
Tmem87a, Tmem87b, Tmem97, Tmod3, Tmsb15a, Tmx1, Tmx3, Tnfaip1, Tnfaip2, Tnfaip3, Tnfrsf11b, Tnfrsf12a, Tnfrsf1b, Tnfrsf21, Tnfsf4, Tnip2, Tnpo1, Tnpo2, Tom1l3, Tomm20, Tor1aip2, Tor1b, Tor2a, Tor3a, Tox4,
Tp53bp2, Tp53i13, Tp53inp1, Tpd52, Tpm3, Tpm4, Tppp, Tpr, Tprn, Tra2a, Traf3, Traf3ip2, Traf4, Trafd1, Trappc4, Trappc9, TRBV29, Trdmt1, Trex1, Trhde, Trib3, Trim2, Trim23, TRIM34B, Trim47,
Trio, Trip10, Trip4, Trip6, Trit1, Trmt1, Trmt10b, Trmt6, Trmt61a, Trps1, Tsc22d2, Tsc22d3, Tsen54, Tsg101, Tshz1, Tsku, Tspan12, Tspan18, Tspan33, Tspo, Tspyl4, Tst, Tsx, Ttc19, Ttc33,
Ttc5, Ttc7a, Ttc9c, Ttpa, Ttpal, Tuba4a, Tubb2a, Tubb3, Tubb4b, Tubb6, Tubgcp2, Tusc2, Tvp23b, Twf1, Txn1, Txndc16, Txndc9, Txnl4b, Txnrd1, Tyms, Tyrobp, Tyw2, U2af1, U2af1l4, U2surp,
Uba5, Ubac1, Ubap2, Ube2c, Ube2e1, Ube2h, Ube2k, Ube2l3, Ube2n, Ube2o, Ube2v2, Ublcp1, Ubp1, Ubqln1, Ubtd2, Ubxn8, Uckl1, Ufd1, Uggt1, Ugp2, Ulk2, Unc45a, Unc5b, Unc5cl, Unkl,
Upf3b, Upp1, Uroc1, Usp14, Usp15, Usp2, Usp24, Usp29, Usp3, Usp4, Usp42, Usp9x, Utp15, Utp18, Utp3, Utp4, Vangl1, Vasp, Vcan, Vcl, Vcpip1, Vegfb, Veph1, Vezf1, Vezt,
Vim, Vipr1, Vkorc1, Vma22, Vps11, Vps13b, Vps33a, Vps36, Vps37a, Vwa8, Vxn, Wapl, Wars1, Wdcp, Wdr11, Wdr12, Wdr43, Wdr44, Wdr45b, Wdr48, Wdr5b, Wdr75, Wfdc1, Wfdc21, Whr1,
Wipi1, Wls, Wsb2, Wtap, Wwc1, Wwc3, Wwox, Xab2, Xcl1, Xiap, Xk, Xpnpep2, Xpo1, Xpot, Xrcc1, Xrcc4, Xtbd1, Yeats4, Yes1, Yju2b, Ykt6, Ypel3, Ywhab, Ywhag, Ywhah,
Ywhaz, Zbtb20, Zbtb42, Zbtb5, Zbtb6, Zc2hc1a, Zc3h15, Zc3h18, Zc3h8, Zc3hc1, Zcchc10, Zcchc9, Zcrb1, Zdhhc1, Zdhhc13, Zdhhc14, Zdhhc23, Zfand1, Zfand2a, Zfand4, Zfas1, Zfp143, Zfp202, Zfp219, Zfp280d,
Zfp292, Zfp322a, Zfp354a, Zfp395, Zfp445, Zfp451, Zfp467, Zfp511, Zfp512, Zfp518a, Zfp532, Zfp597, Zfp612, Zfp655, Zfp68, Zfp688, ZFP750, Zfp770, Zfp780b, ZFP862-PS, Zfp870, Zfp874b, Zfp90, Zfpm1, Zfr,
Zfyve16, Zfyve19, Zhx2, Zkscan1, Zmat3, Zmym1, Zmym4, Zmym5, ZNF346, ZNF35, ZNF436, Zng1a, Znrf1, Znrf2, Zpr1, Zranb2, Zscan12, Zscan21, Zscan5b, Zswim8, Zup1, Zwilch, Zwint, Zxdb, Zyg11b

Set: 24hr nitrosodiethylamine
